CPC006 RKO 6H-ym-155-0.310000002384
Homo sapiens, Enrichr library LINCS L1000 Chem Pert

Set type: genes differentially expressed after treatment with a drug or compound
Resource: https://clue.io/

Up-regulated or higher (100):
A4GALT, ADAMTS7, ADCY9, AGR2, AICDA, APOOL, ARHGAP33, ARHGAP35, ARL4A, ATP2A3, ATP2B1, AVEN, BMP3, C6orf15, CALHM2, CAT, CEP104, CEP68, CHD4, CHMP4A, CLCNKB, CLEC16A, CLIP1, CLU, COL1A2,
COL4A3, COX7B, CPD, CRCT1, CTNNAL1, CTSL, CUL9, DCTD, DDX28, DTNA, DTX2, DUT, DYNC1LI2, ELAVL2, EN1, ENSA, FASTKD5, FBXO9, GAPDH, GJB3, H2BC8, HAVCR1, HNRNPA3, HTR5A, HTT,
IGHMBP2, IGLL1, IMPDH1, INPP4A, INTS1, ITCH, ITGA5, ITGA6, ITPR1, KCNK5, KIF15, KIF5C, KRT31, LSM14A, MIA2, MTMR1, MTMR7, NOX4, NOX5, NR0B1, NR0B2, NRF1, NRP2, NSUN6, NUP210,
OGFRL1, P2RY2, PCLAF, PLCE1, PPIE, PPP1R14B, PRNP, PRR14, PTCD1, RAB11FIP2, RTN3, SIRT3, STX1A, SYNRG, TALDO1, TANC2, TAOK2, TBC1D1, TJAP1, TWF2, WASHC3, ZC3H7B, ZNF821, ZNF83, ZXDB

Down-regulated or lower (53):
DOCK9 SDHAF3 ATXN7L1 CEACAM5 KDSR CDKN1A GPATCH8 CASP3 ZSCAN12 AKAP8 AKT3 ABCA2 DDX3X ARHGAP25 ETHE1 ESS2 HEBP1 CENPM BTC EHD1 GNA11 GULP1 PSMC6 COL8A1 CARTPT
BMP1 ASGR2 ASF1B PVRIG FAM193A DYNC2LI1 DHRS2 IFNA2 CIB2 DAXX GATA3 BIN1 EGFR DENR COPS8 GNPDA1 HTRA1 CREBBP NMT1 APEH AGL C9 CD3E CDC45 CPNE6
ATRX HCG4 GGA1
